ITGA5
Homo sapiens, Harmonizome dataset CM4AI KOLF21J CRISPRi Gene Perturbation Atlas

integrin, alpha 5 (fibronectin receptor, alpha polypeptide). The product of this gene belongs to the integrin alpha chain family. Integrins are heterodimeric integral membrane proteins composed of an alpha chain and a beta chain. This gene encodes the integrin alpha 5 chain. Alpha chain 5 undergoes post-translational cleavage in the extracellular domain to yield disulfide-linked light and heavy chains that join with beta 1 to form a fibronectin receptor. In addition to adhesion, integrins are known to participate in cell-surface mediated signalling. Integrin alpha 5 and integrin alpha V chains are produced by distinct genes. [provided by RefSeq, Jan 2015] (NCBI Entrez Gene Database, 3678)

Set type: gene perturbation
Association: gene-gene perturbation associations by differential expression of gene A following perturbation of gene B
Measurement: gene expression by RNA-seq

Increased expression (216):
CD8B, ANKRD53, MS4A12, INHBB, IZUMO3, DNAH1, SMIM23, KCNN4, GREM2, ZNF575, CLEC4G, NOS2, CPA2, PEX12, AQP3, CTRL, MRLN, OR4D1, LOC124902436, SLC39A12, AKR7L, LBHD1, DNAH12, SRMS, ZEB2,
DDX41, PDE6C, AKR1C2, MAP3K7CL, SLC46A3, FAM180A, WDR87, RAB7B, SCN2B, TNNI1, GCKR, THRSP, ARSI, HAS1, ADAMTSL5, NOTUM, TTLL8, COPZ2, PNOC, KCNMB1, CIITA, ZNF467, HES4, SSTR1, PKD1L1,
PAX8, APOA2, FETUB, NFAM1, RPE65, KRT78, WASL-DT, VSIR, SPATS1, AVPR1A, MYH6, SIM1, CEACAM8, RSPH4A, WNT16, SPACA9, MINAR2, CABCOCO1, ADAMTSL4-AS2, MDFIC2, GREP1, FYB2, LHFPL7, LY6L, CFAP299,
TMEM225B, GRAP, KRTAP7-1, CLEC6A, CD79A, PCDHB12, SCARA5, SYCP2, GJA4, HMGCLL1, SLC6A18, RYR3, C10orf67, FIMP1, SIM2, MSGN1, PABPC1L2B, MPPED1, NR0B1, CLDN22, NPFF, SLC9A3, NHLRC1, CD6, ATOH1,
MUC17, PIH1D2, S100A14, TPPP2, DQX1, TNR, GPR12, AGAP2, GSTA1, BRDT, KCNK3, GP1BB, SYNGR4, MUC5AC, RORC, TMIGD3, PRRX1, CRYBA1, AQP7, IL19, CLIC5, SLC31A2, IRGM, KLK7, GABRR1,
CLEC4C, NPHS2, HAVCR1, SLC6A17, WFDC8, GOLGA6C, WFDC1, CPSF4L, KLK3, SVOP, ABCA10, ACOT12, KLHL25, CD38, RBP4, KLLN, IFI35, PLA2G5, FCER1G, CHRNA10, EVPL, GYS2, SPHK1, GOLGA8K, NKPD1,
IL37, MAEL, TSN, DAW1, PLAC1, TGM4, AMDHD1, CARNS1, NUTM2B, MMP10, PSG3, AQP1, MAGEH1, TTI2, CDK20, KBTBD12, ASPG, DGUOK, TIMM50, UBA52, CREB3, FGFBP3, N4BP2L2, ILRUN, PARD6A,
NQO2, ARID5A, SRSF11, CYP11A1, TGFB2, OPN3, ITPRIPL2, COPS7A, DUSP4, DCPH1, NDUFAF4, TNFRSF10A, CASTOR2, POU2F3, MELTF, RNF115, MCUB, LAYN, ZNF358, MRPL28, ARIH2, BORCS5, NDUFS1, MTHFD1, SNUPN,
LRRTM3, AP2M1, EBNA1BP2, KIAA0040, ZIC3, JPH4, INSIG2, AGAP3, ESD, NOMO2, HAUS1, P4HA3, SMARCA4, CCHCR1, STUM, ZNF761

Decreased expression (106):
PTPRN, SH2D3C, ALX1, ADH4, GLB1L2, CHTF8, GFY, HSPB6, GRM2, CFAP52, ARR3, SPINT4, LIN28B, LPA, CDCP2, DMP1, NWD1, UCP3, F7, SPNS2, CRB1, ALOX15, CARD18, ARHGDIG, LRRIQ4,
KLF10, AZGP1, PRB2, ANKRD33, STX11, FIBIN, PROC, NPTXR, IL18, SERPINI2, NAT2, SLC22A24, H3C13, SEZ6L, CYS1, GYG1, HS3ST6, SMAD9, PLN, LMX1B, DCLK3, TMEM265, MRAP, TMEM131L, PCIF1,
ILDR2, CLVS2, RWDD4, KLC3, CCK, MEF2C, ATP9A, MCU, MMP23B, DCBLD1, XKR5, WWC3, SEC14L6, PDE8B, VPS4B, KDR, ACAD10, KLF6, SYVN1, GPR183, RNASE1, CRYZL1, PARP10, LMTK1, SLC44A4,
CBR4, PHF6, P2RY1, FAN1, RMND1, TALDO1, BCAP29, PIKFYVE, TRAPPC2, MTFMT, SPDYE5, CEACAM19, SYCE3, CCNE2, CFAP96, TMEM8B, TBC1D4, MRM3, BCAS3, COL6A2, STXBP5, BICC1, TNFSF11, KIF7, OSBPL1A,
MRPL50, COX15, AFG2A, RAB29, ELOVL6, RAB2A
